CRCGN008_HEPG2_24H:A13
Homo sapiens, Harmonizome dataset Carcinogenome Chemical Perturbation Carcinogenicity Signatures

cimetidine 39.6 um perturbation at 24 h in HEPG2 (Carcinogenome)

Set type: small molecule perturbation
Association: gene-small molecule perturbation associations by differential expression of gene following small molecule perturbation
Measurement: gene expression by L1000 assay

Increased expression (51):
- NOTCH1 (notch receptor 1)
- CARMIL1 (capping protein regulator and myosin 1 linker 1)
- MOK (MOK protein kinase)
- ABCC5 (ATP binding cassette subfamily C member 5)
- INPP4B (inositol polyphosphate-4-phosphatase type II B)
- EPHB2 (EPH receptor B2)
- RRAGA (Ras related GTP binding A)
- LYN (LYN proto-oncogene, Src family tyrosine kinase)
- RPP38 (ribonuclease P/MRP subunit p38)
- E2F2 (E2F transcription factor 2)
- CLPX (caseinolytic mitochondrial matrix peptidase chaperone subunit X)
- ADRB2 (adrenoceptor beta 2)
- BPHL (biphenyl hydrolase like)
- SHB (SH2 domain containing adaptor protein B)
- HLA-DRA (major histocompatibility complex, class II, DR alpha)
- SNAP25 (synaptosome associated protein 25)
- MAPKAPK5 (MAPK activated protein kinase 5)
- YTHDF1 (YTH N6-methyladenosine RNA binding protein F1)
- PAF1 (PAF1 component of Paf1/RNA polymerase II complex)
- DYRK3 (dual specificity tyrosine phosphorylation regulated kinase 3)
- GDPD5 (glycerophosphodiester phosphodiesterase domain containing 5)
- ADAT1 (adenosine deaminase tRNA specific 1)
- NSDHL (NAD(P) dependent 3-beta-hydroxysteroid dehydrogenase NSDHL)
- INPP5D (inositol polyphosphate-5-phosphatase D)
- NANOS2 (nanos C2HC-type zinc finger 2)
- ADAM10 (ADAM metallopeptidase domain 10)
- EVL (Enah/Vasp-like)
- CYCS (cytochrome c, somatic)
- IKZF1 (IKAROS family zinc finger 1)
- CHCHD7 (coiled-coil-helix-coiled-coil-helix domain containing 7)
- CETN2 (centrin 2)
- DYNLL1 (dynein light chain LC8-type 1)
- MMP25 (matrix metallopeptidase 25)
- P2RY6 (pyrimidinergic receptor P2Y6)
- DEFA6 (defensin alpha 6)
- FTCD (formimidoyltransferase cyclodeaminase)
- H2AB2 (H2A.B variant histone 2)
- HKDC1 (hexokinase domain containing 1)
- PSIP1 (PC4 and SRSF1 interacting protein 1)
- PHAF1 (phagophore assembly factor 1)
- CPLANE2 (ciliogenesis and planar polarity effector complex subunit 2)
- FSTL4 (follistatin like 4)
- CD40 (CD40 molecule)
- PSMB8 (proteasome 20S subunit beta 8)
- GPX2 (glutathione peroxidase 2)
- PLCB4 (phospholipase C beta 4)
- ATG9A (autophagy related 9A)
- KIF3C (kinesin family member 3C)
- CDHR1 (cadherin related family member 1)
- CDCA4 (cell division cycle associated 4)
- GPT (glutamic--pyruvic transaminase)

Decreased expression (37):
- OXA1L (OXA1L mitochondrial inner membrane insertase)
- GTPBP8 (GTP binding protein 8)
- DHRS7 (dehydrogenase/reductase 7)
- CDC20 (cell division cycle 20)
- CASP7 (caspase 7)
- LDHD (lactate dehydrogenase D)
- ABCF3 (ATP binding cassette subfamily F member 3)
- CD320 (CD320 molecule)
- HLA-DMA (major histocompatibility complex, class II, DM alpha)
- ZMIZ1 (zinc finger MIZ-type containing 1)
- RNF167 (ring finger protein 167)
- CCNH (cyclin H)
- MTA1 (metastasis associated 1)
- RFC2 (replication factor C subunit 2)
- RGS2 (regulator of G protein signaling 2)
- SLC2A14 (solute carrier family 2 member 14)
- MACF1 (microtubule actin crosslinking factor 1)
- FKBP4 (FKBP prolyl isomerase 4)
- PEG10 (paternally expressed 10)
- DDIT4 (DNA damage inducible transcript 4)
- SLC2A3 (solute carrier family 2 member 3)
- LETMD1 (LETM1 domain containing 1)
- TPK1 (thiamin pyrophosphokinase 1)
- PRKAG1 (protein kinase AMP-activated non-catalytic subunit gamma 1)
- SPON2 (spondin 2)
- CCNT1 (cyclin T1)
- NRIP1 (nuclear receptor interacting protein 1)
- EED (embryonic ectoderm development)
- SMCHD1 (structural maintenance of chromosomes flexible hinge domain containing 1)
- NES (nestin)
- ERO1A (endoplasmic reticulum oxidoreductase 1 alpha)
- ADSL (adenylosuccinate lyase)
- OSBPL1A (oxysterol binding protein like 1A)
- CITED2 (Cbp/p300 interacting transactivator with ED-rich tail 2)
- PLPP6 (phospholipid phosphatase 6)
- ADD3 (adducin 3)
- DGKD (diacylglycerol kinase delta)
